# GATM

Organism: Homo sapiens
Source: Harmonizome dataset CM4AI KOLF21J CRISPRi Gene Perturbation Atlas
Set type: gene perturbation
Association: gene-gene perturbation associations by differential expression of gene A following perturbation of gene B
Measurement: gene expression by RNA-seq

glycine amidinotransferase (L-arginine:glycine amidinotransferase). This gene encodes a mitochondrial enzyme that belongs to the amidinotransferase family. This enzyme is involved in creatine biosynthesis, whereby it catalyzes the transfer of a guanido group from L-arginine to glycine, resulting in guanidinoacetic acid, the immediate precursor of creatine. Mutations in this gene cause arginine:glycine amidinotransferase deficiency, an inborn error of creatine synthesis characterized by mental retardation, language impairment, and behavioral disorders. [provided by RefSeq, Jul 2008] (NCBI Entrez Gene Database, 2628)

Increased expression (242):
SECTM1, CD19, NCMAP, PDLIM2, HORMAD2, DEGS2, GRXCR2, C8orf48, FETUB, DMRTC1B, GDNF, IGFL2, SLC46A2, ACOT1, FAM153A, NRN1, PIGZ, TSSK6, HLF, DNAJC5B, SLC5A8, FAM180B, SERPINA11, ASB17, RSPO3,
BMP5, PTGS2, SP6, HMX1, MYL7, ITIH3, SPAG6, TLDC2, PCDHGA11, CD33, MPO, TAS2R19, OPRL1, TGFB3, SLC9C2, RAPSN, CACNG1, MS4A15, KCNE2, PLK5, S100A5, TMEM121, AREG, SMIM45, H3-5,
ZAR1, MGAT4D, SPRR2F, C1QTNF9B, ANO3, TMPRSS5, KLB, BDKRB1, DOK7, CCN3, GK3, OR52P1, CIBAR2, LY6L, GLYATL1B, CCDC197, NFILZ, H1-8, H2BC3, RTL5, GPRASP3, TSPAN8, IMPG2, TMEM179, NPFF,
PIWIL1, KLRF1, OR2A14, OR2AT4, ULBP3, OR51B2, AXDND1, CLDN9, CCR9, ALG10B, CD70, GATA4, PRDM7, MS4A5, CNTN6, PRG4, PABPC1L2A, PABPC1L2B, TAS1R1, ADIG, PCDHA6, MAMDC4, POU2AF1, C2CD4D, HS3ST6,
BCO1, EMILIN1, EGR3, FAM135B, TBC1D28, DDX4, DCAF8L2, CCDC152, POTEJ, LSMEM1, FUT6, ZNF366, NACA2, CDH10, C11orf96, GSTT2B, HCRT, GPR12, CDHR5, EFCAB9, NLRC3, ADAM7, OR56A1, DNAJB13, HPD,
GRIN3B, KCNK4, TMEM132D, TPPP3, GFRAL, LAMP5, LGALS12, CDCP2, NKX6-1, LDLRAD1, MYOZ2, LPA, GALNT5, GPR142, IL26, ATP7A, BTG4, OR52N2, DBH, CRTAM, GPRC5D, RNASE13, TRPM8, CD86, SIGLEC15,
SPHKAP, TMEM31, LRRC38, CLCNKB, RGPD5, ANXA8, CYP2D6, MYH7B, CD27, BEND3, FRMD1, DNAJB7, AOAH, CLCN5, SNRPD1, CAND1, PCDHAC1, DPAGT1, GTF2I, SLC25A21, DYM, TCF4, RASD2, DEDD2, PAICS,
MPZL1, DONSON, ADGRV1, RBPMS, ZC3H11C, PPM1L, TCEAL8, SPMIP4, NRG4, ARC, CDC45, TMEM255A, ZNF93, ARMCX6, NECAB2, IGSF22, ITGA10, MYDGF, ZNF511, FBXO11, TRO, STOML1, MED4, LRRC8C, MBD5,
SLC6A8, ANGEL2, CDKL4, APOL2, ARHGDIA, LNX1, MREG, DAG1, GET3, HINT1, GLMP, SLC60A2, RNF207, ZNF624, RDH12, TSHZ2, RBM39, SPRYD7, NCAPD2, TENT5A, STX17, GFM1, MAPK10, TUBA4A, TLE3,
CCDC144A, VPS16, HOOK3, TTC38, BTBD9, PLGRKT, TRIM3, RAB29, AFF1, VPS53, ZMAT2, TLCD5, PARPBP, MT1G, COL24A1, MSL1, PIGP

Decreased expression (114):
ANKDD1B, NPDC1, MROH8, CEL, CASR, EZH1, BTLA, PAQR6, PSORS1C2, NPPC, FAM167B, LHCGR, CLDN5, SULT1A2, SLC30A10, APLN, SPN, ADH6, IFI6, VPREB3, MEIOB, ADAM29, ARRDC2, ADAMTSL2, TICAM1,
IGSF23, FBXO43, CPLANE2, CNR1, SPTBN5, RIBC1, ITPRID1, DCDC2B, NFIX, ALOX12B, SLC52A1, S100A14, WFDC6, LRRIQ3, IL18, FIP1L1, NUDCD2, ISM1, SKAP1, BMPER, CARD19, CADM3, UBE2C, SLC1A4, XKR4,
TNK1, SHISAL1, SIRPA, RPL13, ABLIM2, ATCAY, FJX1, KCTD19, MROH1, SLC22A1, GABRQ, PLIN3, CACNB2, MCCC2, CDKN2D, C10orf143, MRPL42, DGAT1, CCDC59, PM20D1, UTP18, HRC, DYNC1H1, KCNJ2, SARDH,
INMT, CTSK, HSD17B8, DCAF13, FUT1, SLC39A10, MANBAL, JPH1, ETV5, DSTYK, KCNH2, CFAP44, WNT3, MAD2L1BP, DNAH11, KPNA1, IFI27L2, RAD9A, RNFT1, DNAI3, NKD2, RAP1GAP, PADI2, IFIT1, RGN,
RPS6KB1, KPNA4, EP400, NPAT, TGDS, CDK9, LEMD3, ECHS1, SDK2, SH2B2, TNFRSF10C, ARMH1, FGF8, MCM4
